Gene list: CPC004 HA1E 6H-wortmannin-10.0
Species: Homo sapiens
Database: Enrichr library LINCS L1000 Chem Pert
Set type: genes differentially expressed after treatment with a drug or compound
Resource: https://clue.io/

Up-regulated or higher (104):
ADAR, FZD9, CLN3, TP53BP1, LCN2, DNAH3, BCL10, AGK, IDUA, DENR, LYST, DNAH6, PTK2B, CCNA2, JAK3, GPR161, CD6, CFH, ARHGAP33, PPFIBP2, PTPRF, KCNQ2, GNG5, ANK2, EBNA1BP2,
ITPR1, ADAM11, CGREF1, CYP2C9, FCGR2A, ACSF2, AGL, DPT, PTMA, CD3E, GNAI2, COMMD4, EPHA3, PVR, ST8SIA3, SPAG7, IL17RC, CAPN10, ITIH3, NR3C1, BCL2L10, EHD2, LTF, PRDM5, FN1,
TCF12, APEH, DNASE1, GBE1, NPHP4, DPY19L1, NPDC1, ANKRD12, ADCY3, ATP2C1, NFATC3, NET1, NUP62, PPARG, GTPBP1, ARF6, NTRK2, PTBP2, ADIPOR2, PRP4K, TBC1D31, FOSL2, CALU, CD81, ADAMTS7,
ARG2, EP300, GFAP, LLPH, TLCD3A, ANKMY1, HK1, LILRB3, ADCYAP1, DDR2, ALOX5AP, ALG12, DPM2, LDB1, CAPN1, CD33, DCAF11, CST6, PSMD9, TRAPPC3, HSD17B11, OAZ2, EPOR, GPER1, RHO,
GAR1, DCAF6, DACT1, INE1

Down-regulated or lower (103):
DDX6 SLC29A1 APMAP SH3BP5 CRYZL1 ATP2B2 BCR HLA-DMA CMKLR1 EED RGS2 EXOC2 RREB1 SSBP2 ZNF10 GOSR2 AQP1 COASY NRG1 EPHA3 CFLAR LRPAP1 FGF5 INSIG1 HTR3A
PLEKHJ1 FAM149B1 PKLR CHAT GFRA2 LINC01565 SOX11 AHNAK COBLL1 LPGAT1 PPP6R1 ERVMER34-1 REX1BD WNT7A NPM1 CD28 FAM120A APOOL CMPK1 LHFPL6 KLHL21 HNRNPAB GH1 ZSCAN16 AKR1B1
TRMT5 CEP135 NPEPL1 DKC1 ACAT2 WSB2 CYP2A7 ZSCAN12 CDC40 CYLD LOC220594 ARHGAP11A HEBP1 FAM131B BCLAF1 DLGAP1 ATXN10 ASS1 GET1 L1TD1 C22orf31 CIB2 GP2 BMP1 ZRSR2
CCNF BPI ANK1 TICAM1 GRIA3 TSPAN3 URI1 FKBP4 ANXA11 ZNF586 CDKN2A BID EIF2S2 CPNE3 CENPC HOMER2 ZZEF1 ZYX ARF1 DRAM1 AGBL5 ANTKMT DPYSL3 REEP4 GUK1
ACKR4 CCDC25 ARHGAP25
